Organism: Homo sapiens
Source: Harmonizome dataset LINCS L1000 CMAP Signatures of Differentially Expressed Genes for Small Molecules
Set type: small molecule perturbation
Association: gene-small molecule associations by differential expression of gene following small molecule perturbation
Measurement: gene expression by L1000 assay

Increased expression (99):
GPNMB, COL4A5, CPE, FAM3C, EGR1, AAMDC, SCG5, VEGFA, GSAP, MLLT11, SERPINF1, MYO6, AKAP9, MXRA7, ENPP1, TYROBP, SERPINA5, STXBP6, ANKRD36B, SLC39A6, SSBP2, DNTT, ITM2A, COL5A2, PLVAP,
SFTPB, IGFBP3, NRCAM, BSG, PTN, CFB, DST, XIST, HGF, PGGHG, SLC16A7, COL3A1, GLUL, SMYD3, ASNS, GUSBP3, SDHAF3, ATP2B1, MDFIC, 1060P11.3, PRKAR2B, ASPH, TRA2A, MEF2C, NREP,
ATP2B4, CPD, SCARB2, CP, ADGRL2, GATAD1, NR2F1, TIMP3, COL6A3, ALDH5A1, TNNT1, DMXL2, CCL20, THBS2, TMEM259, SRPRA, CSTA, FOLR1, RHOBTB3, KCNMA1, ASPN, HP, MXRA5, AP3S1, GNB5,
IL6ST, TPP1, BLNK, CKAP4, TSPAN7, THBS4, STEAP1, STC1, FRY, XAF1, ENPP2, CKB, NEFL, SELENOP, SCD, PLOD2, TSPAN13, COL1A2, COL6A1, SEMA3A, ALB, SERPINA1, LOC100272216, RBP4

Decreased expression (95):
- ABL1 (ABL proto-oncogene 1, non-receptor tyrosine kinase)
- ADGRG2 (adhesion G protein-coupled receptor G2)
- ADGRG6 (adhesion G protein-coupled receptor G6)
- ARID4B (AT-rich interaction domain 4B)
- ARL6IP1 (ARL6 interacting reticulophagy regulator 1)
- ARNT2 (aryl hydrocarbon receptor nuclear translocator 2)
- ASPM (assembly factor for spindle microtubules)
- ATG3 (autophagy related 3)
- ATMIN (ATM interactor)
- AURKA (aurora kinase A)
- BASP1 (brain abundant membrane attached signal protein 1)
- BLCAP (BLCAP apoptosis inducing factor)
- CAB39 (calcium binding protein 39)
- CCNA2 (cyclin A2)
- CCNB2 (cyclin B2)
- CD40 (CD40 molecule)
- CDC20 (cell division cycle 20)
- CDC25B (cell division cycle 25B)
- CDCA8 (cell division cycle associated 8)
- CDH1 (cadherin 1)
- CENPA (centromere protein A)
- CENPF (centromere protein F)
- CLTA (clathrin light chain A)
- CTBP2 (C-terminal binding protein 2)
- CXCL14 (C-X-C motif chemokine ligand 14)
- CYP1B1 (cytochrome P450 family 1 subfamily B member 1)
- DLGAP5 (DLG associated protein 5)
- DNAJB1 (DnaJ heat shock protein family (Hsp40) member B1)
- FGFR2 (fibroblast growth factor receptor 2)
- FHL2 (four and a half LIM domains 2)
- FOXO3 (forkhead box O3)
- FZD7 (frizzled class receptor 7)
- GATA3 (GATA binding protein 3)
- GPSM2 (G protein signaling modulator 2)
- GPX2 (glutathione peroxidase 2)
- H2AX (H2A.X variant histone)
- HMOX1 (heme oxygenase 1)
- HSPA1A (heat shock protein family A (Hsp70) member 1A)
- HSPA8 (heat shock protein family A (Hsp70) member 8)
- HSPH1 (heat shock protein family H (Hsp110) member 1)
- INAVA (innate immunity activator)
- IRS2 (insulin receptor substrate 2)
- IVNS1ABP (influenza virus NS1A binding protein)
- JCHAIN (joining chain of multimeric IgA and IgM)
- KARS1 (lysyl-tRNA synthetase 1)
- KAZN (kazrin, periplakin interacting protein)
- KIF20A (kinesin family member 20A)
- KLK5 (kallikrein related peptidase 5)
- KLK6 (kallikrein related peptidase 6)
- KRT17 (keratin 17)
- KRT23 (keratin 23)
- LAP3 (leucine aminopeptidase 3)
- LBR (lamin B receptor)
- LITAF (lipopolysaccharide induced TNF factor)
- LXN (latexin)
- MAFF (MAF bZIP transcription factor F)
- MKI67 (marker of proliferation Ki-67)
- MMP7 (matrix metallopeptidase 7)
- MSMB (microseminoprotein beta)
- NEK2 (NIMA related kinase 2)
- NFIB (nuclear factor I B)
- NUSAP1 (nucleolar and spindle associated protein 1)
- PLK1 (polo like kinase 1)
- PLPP3 (phospholipid phosphatase 3)
- PPP3CA (protein phosphatase 3 catalytic subunit alpha)
- PROM1 (prominin 1)
- PTTG1 (PTTG1 regulator of sister chromatid separation, securin)
- PUM1 (pumilio RNA binding family member 1)
- RAE1 (ribonucleic acid export 1)
- RARRES1 (retinoic acid receptor responder 1)
- RNPS1 (RNA binding protein with serine rich domain 1)
- S100A7 (S100 calcium binding protein A7)
- S100A8 (S100 calcium binding protein A8)
- S100P (S100 calcium binding protein P)
- SERPINB5 (serpin family B member 5)
- SOX9 (SRY-box transcription factor 9)
- TAB2 (TGF-beta activated kinase 1 (MAP3K7) binding protein 2)
- TBL1XR1 (TBL1X/Y related 1)
- TFAP2C (transcription factor AP-2 gamma)
- TIMM9 (translocase of inner mitochondrial membrane 9)
- TIPARP (TCDD inducible poly(ADP-ribose) polymerase)
- TOP2A (DNA topoisomerase II alpha)
- TPX2 (TPX2 microtubule nucleation factor)
- TRIM29 (tripartite motif containing 29)
- TSPYL5 (TSPY like 5)
- TUBB3 (tubulin beta 3 class III)
- TUBB4B (tubulin beta 4B class IVb)
- TXLNA (taxilin alpha)
- U2AF1 (U2 small nuclear RNA auxiliary factor 1)
- UBE2C (ubiquitin conjugating enzyme E2 C)
- USP22 (ubiquitin specific peptidase 22)
- UTP14A (UTP14A small subunit processome component)
- VGLL1 (vestigial like family member 1)
- WDR82 (WD repeat domain 82)
- WEE1 (WEE1 G2 checkpoint kinase)

Gene list: BRD-K87909389_alvocidib_BT20_24_h_1.11_um
